Gene list: BRD-K53523901_-666_HEPG2_6.0_h_10.0_um
Species: Homo sapiens
Database: Harmonizome dataset LINCS L1000 CMAP Signatures of Differentially Expressed Genes for Small Molecules
Set type: small molecule perturbation
Association: gene-small molecule associations by differential expression of gene following small molecule perturbation
Measurement: gene expression by L1000 assay

Increased expression (49):
1060P11.3, ABHD11, ALDH1A3, ANPEP, APLP2, AREG, ASS1, ATF3, CAMK2N1, CCN1, CCN2, CD55, CHIC2, CLDN3, DUSP2, DUSP6, EGR1, EMP1, F2RL1, FHL2, FOSB, FOSL1, GADD45B, GNAS, HEATR1,
HMGA1, IER3, IFIT1, IFITM1, INHBA, KLF6, KRT18, KRT19, KRT23, KRT7, LRRC32, MAP7, MME, MYC, PHLDA1, PHLDA2, PLAGL1, SERPINE1, SIK3, TGFBR3, THBS1, THBS2, TM4SF1, TUBA1A

Decreased expression (19):
- ALOX5 (arachidonate 5-lipoxygenase)
- BCHE (butyrylcholinesterase)
- EGLN3 (egl-9 family hypoxia inducible factor 3)
- GPER1 (G protein-coupled estrogen receptor 1)
- HSPA1A (heat shock protein family A (Hsp70) member 1A)
- HSPB8 (heat shock protein family B (small) member 8)
- ITM2A (integral membrane protein 2A)
- KIAA0485
- MATN2 (matrilin 2)
- MS4A3 (membrane spanning 4-domains A3)
- PLOD2 (procollagen-lysine,2-oxoglutarate 5-dioxygenase 2)
- S100A9 (S100 calcium binding protein A9)
- SLPI (secretory leukocyte peptidase inhibitor)
- SPINK1 (serine peptidase inhibitor Kazal type 1)
- TNFSF10 (TNF superfamily member 10)
- TNS3 (tensin 3)
- TPSAB1 (tryptase alpha/beta 1)
- TPSB2 (tryptase beta 2)
- ZIC1 (Zic family zinc finger 1)
